Organism: Homo sapiens
Source: Enrichr library LINCS L1000 Chem Pert Consensus Sigs
Set type: genes differentially expressed after treatment with a drug or compound
Resource: https://maayanlab.cloud/sigcom-lincs/#/Download

Up-regulated or higher (249):
A2M, ABCC4, ABHD6, ACAT2, ACOX2, ADARB1, ADCY1, ADGRL3, ADNP, AGRN, ALOX5AP, ANGPT1, ANOS1, APLNR, ARNT2, ATP5PB, CA12, CA2, CA4, CASP2, CAST, CCNB1, CD177, CD36, CD40,
CD58, CDC42, CDKN2A, CELSR1, CEMIP, CHCHD3, CHN1, CKAP4, CKB, COL3A1, COL4A2, COL4A5, COLEC12, COPS4, COXFA4, CPA3, CTNNA2, CTSG, CTSZ, CUX2, CXCL13, CXCL14, CYB5A, CYBB, DDX3Y,
DEGS1, DHRS11, DLD, DNAJA3, DNM1L, DNMT1, DYNC1I1, EAF2, EEF1E1, EFNB2, EGLN3, EHD2, EIF1AY, EMX2, ENPP2, EPAS1, EPHA4, FAM13A, FAM162A, FASN, FASTKD2, FBLN1, FCER2, FKBP4, FZD5,
GABBR1, GATA2, GJA1, GMFB, GOLIM4, GPC4, GPER1, GRAMD4, GRIA2, GSTT1, GTF2I, GUCY1A1, GUCY1B1, HAT1, HEY1, HILPDA, HK2, HLA-DQA1, HMG20B, HNRNPL, HOXB13, HOXB6, HPN, HSD17B2, HSPA2,
HSPA4, IFT57, IMPA2, INPP4B, KDM5D, KIAA0930, KRT20, LAMA4, LAPTM5, LGALS2, LIMA1, LIMCH1, LMNB1, LRIG1, MAGI2, MAOA, MAP7, MARCKSL1, MCM3, MCM6, MECOM, METRN, METTL18, MEX3D, MPHOSPH6,
MRM2, MRPL13, MRPL39, MRPS2, MS4A12, MTCL1, NCKIPSD, NDUFAB1, NEO1, NFE2L3, NID1, NNMT, NOL11, NPAS2, NPM3, NREP, NUCKS1, NVL, NXT2, OLA1, OLFML2B, ORC1, PAEP, PAICS, PARVA,
PCLAF, PCLO, PCNA, PDCD10, PEX7, PFKL, PFKM, PGAM1, PLAC8, PLCB4, PLEK, PLEKHF2, PLGRKT, PLPP3, POLE2, PPP1R3C, PRG2, PRKAG2, PRMT3, PRR16, PRUNE2, PSMD14, PSMD7, PTCH1, PTGER3,
PTH2R, PTP4A3, PTPRC, PUS7, PYCARD, RAB11FIP2, RAB13, RAB40B, RAD23B, RAMP1, RANBP1, RCAN2, RELB, RERE, RETREG1, RFNG, RFTN1, RNASE2, RNASE3, RND3, ROGDI, RPS4Y1, RTN2, RXRA, S100A8,
S100A9, SCARB2, SCD5, SDC2, SDHAF3, SEMA4C, SERPINF1, SETBP1, SGPP1, SLC16A1, SLC37A4, SLC6A8, SLCO4A1, SLITRK5, SMYD3, SNRNP25, SOX9, SPINK2, SPRY1, SPRY4, SRGN, SSBP2, STMN4, SUMO3, SUPT16H,
SUPV3L1, TARBP1, TCTN2, TENM1, TGFBR2, THOC7, THY1, TIMM13, TIMM17A, TIMM8B, TIMM9, TMEM126B, TMEM131, TMEM158, TMEM176B, TNC, TXNDC9, UBE2N, USP7, USP9Y, WFDC1, YWHAH, ZNF239, ZNF395

Down-regulated or lower (245):
SPP1, SGCE, RASA4, PALMD, ALDH3B2, ABCC5, ANXA5, EIF5, ID4, MYO5C, ELK3, KLK11, ZC2HC1A, P4HA2, COL9A2, MUC16, FMO2, GOLT1B, MX1, ERAP2, MAGEA6, CIAO2B, TBCB, ISG15, SDCBP,
ALDH1A3, BEX1, PPIF, EPCAM, MT1HL1, DNTT, MYLK, AIP, MGP, IGFBP5, MAL, DCN, DLK1, MXRA7, SYNE1, RARRES1, GPX3, HMOX1, IKZF1, CST3, SLC7A7, VPS37B, TOX, PROM1, CXCL5,
PFKFB3, ADD3, SERPINA5, MMP7, MDFIC, PPP1CA, PEG3, MAGED2, GSTA1, TAB2, TAGLN, MYBL1, CLU, PLLP, CXCL1, LGALS3, PLEKHB1, MT1E, RRS1, TMEM255A, PLAAT1, HERC5, ALDH3A1, ADGRG2, UGT2B28,
NMRK1, CXCL2, GAS1, ARFGEF1, CCNG1, DDIT4, TNFAIP3, IFI16, DGKA, ATP8A1, CAPN1, TRMT112, NPC2, PALLD, MT1X, SLC35G2, PRKCH, ASS1, MDK, ALDH1A1, TAC1, RNF11, GSTP1, CYBA, ATF3,
FYB1, TNFRSF10B, TNNT1, ANO1, CSRP2, STK26, ISOC1, SLC6A14, PDZK1IP1, GCHFR, APOA1, FXYD5, MT1G, EGR1, LPAR6, ZNF185, CREB3L2, KRT14, VPS4B, ELF5, TIAM1, LBH, KLK10, LMCD1, SLC19A2,
TGIF1, PSAP, TOB1, KRT19, NR3C1, KLF2, YWHAZ, VNN1, RPS27L, CRISP3, IFNAR2, MAP1LC3B, KLC1, AMIGO2, TRAM1, MINK1, IL6R, VPS13C, CLEC11A, AREG, SFRP1, CYP4F3, RBP1, FDXR, CALB1,
ALCAM, CXCL12, VCAN, WBP1L, E2F2, FOLR1, FGFBP1, TECR, UCP2, ACTA2, RRAGD, CXCL3, MAPK13, PEG10, NPTX2, FBLN5, ARID4B, AKAP12, UCHL1, SGPL1, IFI27, EEF1D, MYH11, AP1M2, HACD2,
MSX1, STK10, MAGEA12, CRABP2, HS3ST1, MELK, MAGEA3, ARAP2, VTCN1, ITK, RNF167, FAM171A1, CDC20, DMBT1, S100A10, OPTN, INAVA, GGH, RAB11FIP1, PHLDA1, ELF3, PNKP, MSLN, COL14A1, DDB2,
TCEAL2, EYA2, AHNAK2, MTF2, LCN2, ZBED2, MT1F, HOXC6, MT2A, VAT1, DEFB1, PLAAT3, POLR2I, KRT7, CXCL8, HERC6, COPE, MMP1, PDGFC, SLPI, HOPX, ALB, ABHD4, CEACAM6, CDKN1A,
TMT1A, CAB39, NEBL, MICB, CHRDL1, GABRP, ANXA1, BLNK, TPBG, BTG2, PCTP, CHD7, NPDC1, GNAS, MT1H, MXI1, PNMA8A, ANXA6, TES, LTBP2

Gene set: Novobiocin
